# geldanamycin-5588

Organism: Homo sapiens
Source: Harmonizome dataset CMAP Signatures of Differentially Expressed Genes for Small Molecules
Set type: small molecule perturbation
Association: gene-small molecule associations by differential expression of gene following small molecule perturbation
Measurement: gene expression by microarray

Increased expression (100):
ADCY7 AGAP2 ALS2CL AMT ARID4B ATAT1 ATF6B BIN1 BMP4 BST2 BTN3A1 CCNG2 CD209 CDC42 CHORDC1 CRY2 CSRP2 CTIF CYP4F12 DDIT4 DNAJA1 DNAJB1 DNAJB4 DNAJB5 DNAJC3
EDEM1 ENTPD7 FKBP14 FNDC3B FSTL1 GHRHR GLRX GYPB HERPUD1 HMGCS1 HSP90B1 HSPA13 HSPA4L HSPA6 HSPH1 HYOU1 ICA1 IL6R ING4 INSIG1 KRT16 KRT19P2 MANF MDM2 MFAP3
MLLT11 NAP1L2 NBL1 OSGIN1 P4HA2 PCDHB11 PDIA4 PGF POPDC3 PPID PRSS16 PSAT1 PTGS1 PTPN11 RAB6A RAB6B RAI2 RFPL2 RGS2 RNASE4 RRN3P1 SCN11A SDF2L1 SEC24D SEL1L
SERPINH1 SH3BGR SH3GL3 SLC1A4 SLC5A3 SLC7A11 SNX1 SOX9 STYK1 SYNDIG1 TENT5C TES TMED7 TMEM50B TNFSF9 TRIM2 TTLL7 ULBP2 WIPI1 ZNF10 ZNF165 ZNF227 ZNF235 ZNF236 ZNF329

Decreased expression (99):
- C5AR2 (complement C5a receptor 2)
- GPR19 (G protein-coupled receptor 19)
- PRR14L (proline rich 14 like)
- ID1 (inhibitor of DNA binding 1)
- TRPV1 (transient receptor potential cation channel subfamily V member 1)
- PMS1 (PMS1 homolog 1, mismatch repair system component)
- FLCN (folliculin)
- PARD6A (par-6 family cell polarity regulator alpha)
- MAP6D1 (MAP6 domain containing 1)
- LZTR1 (leucine zipper like post translational regulator 1)
- RIBC2 (RIB43A domain with coiled-coils 2)
- CD82 (CD82 molecule)
- SPINK4 (serine peptidase inhibitor Kazal type 4)
- ANKRD36B (ankyrin repeat domain 36B)
- RALGPS2 (Ral GEF with PH domain and SH3 binding motif 2)
- H3C2 (H3 clustered histone 2)
- LRFN4 (leucine rich repeat and fibronectin type III domain containing 4)
- RBM14 (RNA binding motif protein 14)
- MMP15 (matrix metallopeptidase 15)
- TEAD3 (TEA domain transcription factor 3)
- SYTL2 (synaptotagmin like 2)
- FRMD1 (FERM domain containing 1)
- ACKR3 (atypical chemokine receptor 3)
- LOC202181
- OSGEPL1 (O-sialoglycoprotein endopeptidase like 1)
- IFT54 (intraflagellar transport 54)
- IER2 (immediate early response 2)
- TRPV6 (transient receptor potential cation channel subfamily V member 6)
- EXD3 (exonuclease 3'-5' domain containing 3)
- SIGLEC15 (sialic acid binding Ig like lectin 15)
- KLF11 (KLF transcription factor 11)
- ZNF205 (zinc finger protein 205)
- PCF11 (PCF11 cleavage and polyadenylation factor subunit)
- RHBDF2 (rhomboid 5 homolog 2)
- VGF (VGF nerve growth factor inducible)
- DBNDD1 (dysbindin domain containing 1)
- SLC16A10 (solute carrier family 16 member 10)
- FAM120C (family with sequence similarity 120 member C)
- ZXDC (ZXD family zinc finger C)
- TMEM62 (transmembrane protein 62)
- WDR25 (WD repeat domain 25)
- RGS16 (regulator of G protein signaling 16)
- ZBED1 (zinc finger BED-type containing 1)
- SMAD7 (SMAD family member 7)
- GNAZ (G protein subunit alpha z)
- ASTE1 (asteroid structure-specific endonuclease 1)
- BCAS1 (brain enriched myelin associated protein 1)
- SDC3 (syndecan 3)
- CCDC88C (coiled-coil and HOOK domain protein 88C)
- PRRG4 (proline rich and Gla domain 4)
- ULK1 (unc-51 like autophagy activating kinase 1)
- CYP1A1 (cytochrome P450 family 1 subfamily A member 1)
- DUSP2 (dual specificity phosphatase 2)
- KIAA0319L (KIAA0319 like)
- LIN7A (lin-7 cell polarity scaffold A)
- EFNA3 (ephrin A3)
- IDI2-AS1 (IDI2 antisense RNA 1)
- MYC (MYC proto-oncogene, bHLH transcription factor)
- CYP2R1 (cytochrome P450 family 2 subfamily R member 1)
- PIK3R2 (phosphoinositide-3-kinase regulatory subunit 2)
- XYLT2 (xylosyltransferase 2)
- HECA (HECA ribonucleoprotein granule regulator)
- RCAN3 (regulator of calcineurin 3)
- PRKCD (protein kinase C delta)
- FZD4 (frizzled class receptor 4)
- MAP3K1 (mitogen-activated protein kinase kinase kinase 1)
- MNT (MAX network transcriptional repressor)
- CLMN (calmin)
- IRX5 (iroquois homeobox 5)
- CFD (complement factor D)
- CALHM2 (calcium homeostasis modulator family member 2)
- ADGRA3 (adhesion G protein-coupled receptor A3)
- SMPD2 (sphingomyelin phosphodiesterase 2)
- HDAC11 (histone deacetylase 11)
- FAM184A (family with sequence similarity 184 member A)
- TOP6BL (TOP6B like initiator of meiotic double strand breaks)
- CFAP44 (cilia and flagella associated protein 44)
- EGR3 (early growth response 3)
- BAHCC1 (BAH domain and coiled-coil containing 1)
- ZNF580 (zinc finger protein 580)
- KLF10 (KLF transcription factor 10)
- C1orf56 (chromosome 1 open reading frame 56)
- ERCC4 (ERCC excision repair 4, endonuclease catalytic subunit)
- TRAPPC14 (trafficking protein particle complex subunit 14)
- RAB3IL1 (RAB3A interacting protein like 1)
- LZTS3 (leucine zipper tumor suppressor family member 3)
- TTC13 (tetratricopeptide repeat domain 13)
- SLCO4A1 (solute carrier organic anion transporter family member 4A1)
- FKBP5 (FKBP prolyl isomerase 5)
- JUNB (JunB proto-oncogene, AP-1 transcription factor subunit)
- POLR1G (RNA polymerase I subunit G)
- MOCS3 (molybdenum cofactor synthesis 3)
- THEM6 (thioesterase superfamily member 6)
- ZNF282 (zinc finger protein 282)
- TRPC4AP (transient receptor potential cation channel subfamily C member 4 associated protein)
- CA11 (carbonic anhydrase 11 (inactive))
- VWA1 (von Willebrand factor A domain containing 1)
- RNF126P1 (ring finger protein 126 pseudogene 1)
- IRF9 (interferon regulatory factor 9)
